Organism: Homo sapiens
Source: Enrichr library Old CMAP
Set type: genes differentially expressed after treatment with a drug or compound
Resource: http://www.broadinstitute.org/cmap/

Up-regulated or higher (100):
ABCA1, ABHD2, AQP9, AREG, ARID5B, ARK2N, ARL4C, ATF3, ATP2B1, ATP2C1, BET1, BIRC3, BMP6, BTG1, CCL20, CD83, CREB5, CREM, CXCL2, CXCL8, CYTH1, DHRS9, DNAH17, DNAJB5, DUSP1,
DUSP10, DUSP8, FCAR, FILIP1L, FLRT2, FOSL2, GABARAPL1, GEM, GNG11, GPR183, H1-2, H2AC6, H2BC11, H2BC21, H2BC4, H2BC5, H2BC6, H2BC8, H2BC9, H3C8, HBEGF, HCAR3, HRH1, IER3, IL1B,
IL1R1, IL24, INHBA, IRGQ, JUN, KLF6, KYNU, MAFB, MARCKS, MCL1, MGAM, MIR22HG, NAMPT, NCOA3, NEAT1, NR4A2, NR4A3, NRG1, NRP1, NT5E, OLR1, OSM, PHLDA1, PNOC, PPP1R15A,
PPP4R3B, PTPN22, RBM48, RHOB, RIT1, RNF25, SERPINB2, SETBP1, SIK3, SKIL, SLAMF7, SQSTM1, STK17B, STK38L, TFPI2, THBS1, TIPARP, TLR6, TNFAIP6, TRIB1, TUBB2A, UBAP1, UBE2H, ZBTB10, ZFP36

Down-regulated or lower (100):
- GRAMD4 (GRAM domain containing 4)
- CHAC1 (ChaC glutathione specific gamma-glutamylcyclotransferase 1)
- ADCY7 (adenylate cyclase 7)
- PLCXD1 (phosphatidylinositol specific phospholipase C X domain containing 1)
- LIPA (lipase A, lysosomal acid type)
- NMRK1 (nicotinamide riboside kinase 1)
- LRRK1 (leucine rich repeat kinase 1)
- RFXAP (regulatory factor X associated protein)
- CALHM2 (calcium homeostasis modulator family member 2)
- MCM3AP-AS1 (MCM3AP antisense RNA 1)
- IRF8 (interferon regulatory factor 8)
- IVNS1ABP (influenza virus NS1A binding protein)
- IDH1 (isocitrate dehydrogenase (NADP(+)) 1)
- BDH1 (3-hydroxybutyrate dehydrogenase 1)
- KBTBD11 (kelch repeat and BTB domain containing 11)
- KCTD15 (potassium channel tetramerization domain containing 15)
- ADAMTS1 (ADAM metallopeptidase with thrombospondin type 1 motif 1)
- CISH (cytokine inducible SH2 containing protein)
- SLCO4A1 (solute carrier organic anion transporter family member 4A1)
- LYL1 (LYL1 basic helix-loop-helix family member)
- PCYOX1 (prenylcysteine oxidase 1)
- DPYSL2 (dihydropyrimidinase like 2)
- CHST12 (carbohydrate sulfotransferase 12)
- DGLUCY (D-glutamate cyclase)
- TMEM109 (transmembrane protein 109)
- SYNE3 (spectrin repeat containing nuclear envelope family member 3)
- LAIR1 (leukocyte associated immunoglobulin like receptor 1)
- TMEM45A (transmembrane protein 45A)
- ZNF248 (zinc finger protein 248)
- DENND2D (DENN domain containing 2D)
- LOC202181
- RPS6KA4 (ribosomal protein S6 kinase A4)
- UBL4A (ubiquitin like 4A)
- CD1D (CD1d molecule)
- CBFA2T3 (CBFA2/RUNX1 partner transcriptional co-repressor 3)
- PCYOX1L (prenylcysteine oxidase 1 like)
- TCFL5 (transcription factor like 5)
- DPY19L2P2 (DPY19L2 pseudogene 2)
- SNX10 (sorting nexin 10)
- IFT81 (intraflagellar transport 81)
- ASB13 (ankyrin repeat and SOCS box containing 13)
- PTH2R (parathyroid hormone 2 receptor)
- SAC3D1 (SAC3 domain containing 1)
- LPCAT1 (lysophosphatidylcholine acyltransferase 1)
- MYC (MYC proto-oncogene, bHLH transcription factor)
- IMPDH1 (inosine monophosphate dehydrogenase 1)
- SH3YL1 (SH3 and SYLF domain containing 1)
- XAF1 (XIAP associated factor 1)
- TRPM2 (transient receptor potential cation channel subfamily M member 2)
- KIAA0930 (KIAA0930)
- TARBP1 (tRNA guanosine 2 -O-methyltransferase TARBP1)
- SLC29A3 (solute carrier family 29 member 3)
- MGAT4A (alpha-1,3-mannosyl-glycoprotein 4-beta-N-acetylglucosaminyltransferase A)
- MICB (MHC class I polypeptide-related sequence B)
- CEBPA (CCAAT enhancer binding protein alpha)
- CIDEB (cell death inducing DFFA like effector b)
- HSPA8 (heat shock protein family A (Hsp70) member 8)
- SH2D3C (SH2 domain containing 3C)
- BCL11A (BCL11 transcription factor A)
- HILPDA (hypoxia inducible lipid droplet associated)
- NT5DC2 (5'-nucleotidase domain containing 2)
- SLC7A5 (solute carrier family 7 member 5)
- CX3CR1 (C-X3-C motif chemokine receptor 1)
- LRP8 (LDL receptor related protein 8)
- LTB (lymphotoxin beta)
- TMEM97 (transmembrane protein 97)
- PMS1 (PMS1 homolog 1, mismatch repair system component)
- PIK3C2B (phosphatidylinositol-4-phosphate 3-kinase catalytic subunit type 2 beta)
- RHOF (ras homolog family member F, filopodia associated)
- PTPRCAP (protein tyrosine phosphatase receptor type C associated protein)
- RGS19 (regulator of G protein signaling 19)
- WT1-AS (WT1 antisense RNA)
- KIF21B (kinesin family member 21B)
- PSAT1 (phosphoserine aminotransferase 1)
- GPD1L (glycerol-3-phosphate dehydrogenase 1 like)
- SLA (Src like adaptor)
- PRDM13 (PR/SET domain 13)
- UBAC1 (UBA domain containing 1)
- GPNMB (glycoprotein nmb)
- CCND3 (cyclin D3)
- PHC1 (polyhomeotic homolog 1)
- MANSC1 (MANSC domain containing 1)
- SLC39A14 (solute carrier family 39 member 14)
- GIMAP6 (GTPase, IMAP family member 6)
- INHBE (inhibin subunit beta E)
- OXSM (3-oxoacyl-ACP synthase, mitochondrial)
- NFE2 (nuclear factor, erythroid 2)
- SEMA4D (semaphorin 4D)
- MCUB (mitochondrial calcium uniporter dominant negative subunit beta)
- DHCR24 (24-dehydrocholesterol reductase)
- WT1 (WT1 transcription factor)
- ITPKB (inositol-trisphosphate 3-kinase B)
- TSPAN14 (tetraspanin 14)
- MS4A6A (membrane spanning 4-domains A6A)
- SLC7A7 (solute carrier family 7 member 7)
- CCL2 (C-C motif chemokine ligand 2)
- FLT3 (fms related receptor tyrosine kinase 3)
- SLITRK5 (SLIT and NTRK like family member 5)
- ELOVL6 (ELOVL fatty acid elongase 6)
- SLC29A2 (solute carrier family 29 member 2)

Gene set: lycorine-2195
